# CRCGN014_HEPG2_24H:B07

Organism: Homo sapiens
Source: Harmonizome dataset Carcinogenome Chemical Perturbation Carcinogenicity Signatures
Set type: small molecule perturbation
Association: gene-small molecule perturbation associations by differential expression of gene following small molecule perturbation
Measurement: gene expression by L1000 assay

coumarin 40.6 um perturbation at 24 h in HEPG2 (Carcinogenome)

Increased expression (58):
E2F2, CXCL2, GNAI1, CSK, CHMP6, ADRB2, GATA3, CBR3, BACE2, EPN2, SNAP25, CHN1, PRAF2, MCM3, INPP4B, RELB, RPL39L, NFATC4, KLHL9, RPP38, ADAM10, CDPF1, TRAM2, MLLT11, PRR15L,
UBQLN2, ABI3BP, SLC27A3, IKZF1, PLSCR1, HLA-DRA, PEX11A, BACH2, FPGS, CCL2, IRF2, PLA2G2E, NUP93, TIAM1, TCL1A, PFKL, JADE2, GNAI2, MACIR, FBXO22, PPARG, CDK4, SLC5A4, HTN1, HSPB7,
OR1E2, AGL, AMDHD2, HTN3, GLDC, GRWD1, SH3BP5, FLRT1

Decreased expression (47):
DNM1L, IARS2, DSG2, DERA, PPP2R5E, RNF167, HACD3, SLC7A5, YARS2, PLEKHJ1, DHRS7, GNA11, OXA1L, TM9SF3, TRIB3, RPIA, ZDHHC6, LDHD, GDF15, TNFRSF21, NVL, HERPUD1, HSD17B11, CNDP2, SLC35F2,
DNTTIP2, HEATR1, CRELD2, SPAG4, XPO7, CD320, HMGCS1, LLGL2, CCDC86, PPP2R3C, CDC20, CHMP4B, TARBP1, FKBP4, ITFG1, FASTKD1, RAI14, ADGRF5, DNAJB6, AUP1, ACP5, CTSD
